Gene list: STK33 knockdown 96h A549
Species: Homo sapiens
Database: Enrichr library L1000 Kinase and GPCR Perturbations
Set type: genes differentially expressed after knockdown, knockout, mutation or overexpression of the named gene
Resource: https://clue.io/

Up-regulated or higher (300):
AAK1, ACHE, ACOT11, ACTA2, ADAM3A, ADCK2, ADCYAP1R1, ADGRB1, AKAP13, ALPI, ANKRD40CL, APC, APOBEC3F, APOL2, ARAP1, ARFGEF2, BAIAP2, BAZ2A, BSDC1, BTNL3, BTNL8, BTRC, C6orf47, CACNA1B, CACNA1G,
CAPN11, CARD14, CCDC40, CCDC85C, CCL25, CDK13, CDK5R1, CDK5R2, CEP104, CEP164, CES1P1, CFAP410, CFL1, CHRNA4, CLEC16A, CLN8, CLTC, CNOT4, COPB2, CPLANE2, CPSF6, CRYBG2, CSNK1G1, CTIF, CYP2W1,
DAB1, DELE1, DENND2A, DGCR5, DHX29, DHX38, DNAAF1, DNAAF8, DOCK9, DPYSL4, DR1, DRG2, DUX4L8, EFR3B, EIF4G1, EIF4G2, ELAC1, ELMO2, ENGASE, ERC2-IT1, ESRRA, EVI5, EXOC7, EXOG, EXTL3,
FAM193A, FBXO46, FBXW10B, FETUB, FLII, FLJ13224, FOXP3, GAK, GAR1, GLP1R, GNAO1, GOLGB1, GOSR1, GOSR2, GPATCH8, GPLD1, GRIK1, GRIK5, GRIN2C, GRM1, GTF3C1, HCCS, HCN2, HEATR3, HECTD3,
HELZ, HERC2, HERC4, HLA-DRB6, HNF4A, HOXA6, HSD17B3, HSPA4, HSPB1, HTT, HYDIN, IDS, IFNA6, IGH, IGLV6-57, IKZF4, IL21R, INO80D, INTS3, IRGQ, IST1, ITPKC, IZUMO4, JMJD6, KDM4A,
KIDINS220, KRT8, KSR1, LIMK2, LINC01565, LMX1B, LOC100130741, LOC100131532, LOC100134713, LOC100508797, LOC440792, LOC646934, LUZP1, MACF1, MADCAM1, MADD, MAFK, MATN4, MDM2, MEAK7, MECP2, MED15, MEGF8, MGAT3, MICALL1,
MIEF1, MKRN7P, MORC2, MRTFA, MSH3, MTNR1B, MVB12B, MYH14, MYO7B, N4BP1, N4BP2L1, NAA40, NAA60, NCOR2, NDST1, NDUFAF5, NECTIN1, NEU2, NEURL1, NEUROG1, NGF, NHLH2, NIPAL3, NIPBL, NOS2,
NPEPL1, NPY2R, NR1I2, OPA3, OPRD1, OSGIN1, PAPPA2, PCDHA2, PCSK7, PDGFB, PHAF1, PHF24, PHLDA3, PI4K2A, PIK3R3, PIWIL2, PLCH2, PLXNA1, POLDIP2, POLG, POLR2B, PPP1R10, PPP2CB, PRDM16, PRDM2,
PREP, PRKN, PRMT8, PSEN2, PSG11, PTCD1, PTPN21, RAB3GAP2, RAB7A, RCOR1, RECQL5, REPS1, RGS6, RHO, RNF185, RNF6, RNF8, RPAP1, RPL39, RPS23, RPS28, RREB1, RRP1B, RSU1, RUBCN,
RUNX1, SACK1E, SAFB, SAFB2, SDK2, SH3BP2, SIRT7, SLC12A4, SLC13A2, SLC13A4, SLC15A1, SLC18A3, SLC25A20, SLC35D1, SLC67A1-AS, SLIT3, SNRNP70, SPAG8, SPHK2, SRF, SRRT, SRSF11, SRSF4, STK4, STX11,
SUGP1, SUGP2, SUPT5H, TAOK3, TAS2R7, TBC1D2B, TBR1, TERF2IP, TFIP11, THTPA, TLX1, TMEM238L, TNFAIP1, TPSG1, TRAF6, TRBV10-2, TRIM15, TRIM26, TRMT1, TRMU, TRPC2, TTC38, TTLL1, TTLL5, TULP1,
UBAP2L, UBC, UBE3A, ULBP1, URGCP, USP22, USP34, USP47, VPS39, VSX1, WHRN, ZBTB43, ZBTB7A, ZC3H15, ZC3H4, ZC3H7B, ZFHX2, ZIC4, ZNF174, ZNF484, ZNF576, ZNF79, ZPR1P1, ZSCAN2, ZZEF1

Down-regulated or lower (300):
MRPS16, KIF2C, DSN1, ZNF614, MXD3, NCKIPSD, H2AC18, FGF22, RAD54L, CCNA2, KIF18A, BNIP3L, NEIL3, PKMYT1, TLL2, DCAF15, EEF1A1, KREMEN2, CCL27, CENPN, SLC8A1, TRAP1, LRRC23, RPS29, DLK2,
GEMIN2, SNED1, TFDP3, H4C2, EIF2B3, GAD2, DHRS7, CDC20, AGA, ASGR1, ARL3, KIF24, DTWD1, METTL5, ABCB8, ERCC6L, ASF1B, XCR1, GPR31, HMGB3P1, LMTK2, FAM66D, EEF1E1, KLHDC2, BTF3,
DALRD3, RPL13, PLA2G3, RPS10, AAAS, GALK1, UBE2C, PTGES3, SIVA1, E2F1, RNF144A, NUSAP1, GPR19, KRT36, LINC00474, XRCC3, ASCC1, RASSF8, FBXO5, RPS4X, SARDH, PDE10A, KCNIP2, CRADD, CINP,
LOC100507619, CDKL2, INSL6, TXNDC9, NEK2, NUP88, PSPN, CCL16, PLIN2, CZIB, BUD31, SLC11A1, COL4A3, SIRT5, BTBD7, VAX2, DHFR, GUCA1B, MIR600HG, TPSD1, KIF4A, DDIT4, CENPU, RECQL4, NR1H4,
ADAM22, THOC5, FCAR, LAMA4, HJURP, PCDHGC3, IFT56, LPAL2, STK3, ERG, POT1, STX7, RAD51, POLE2, INTS15, CCDC33, BCAP29, MRPL20, RPL27, NADK, COPE, TIMELESS, CHAF1A, DOC2A, SHBG,
CCNB1, PDPR, CSTF1, BUB1, SPC25, FKBP8, TTC12, RPL36A, BLVRA, XYLB, RND2, RAD51B, TTTY14, RPS27, PRAMEF11, CCDC85B, ULK4, IL23A, OPRL1, COQ7, AKR7A2, RPL19, LPGAT1, CDK1, KRT84,
RPL24, IFT81, CTDSPL, SLC19A4P, CBL, RFC4, PLSCR1, STEAP1B, CDC25C, PLK4, CCNB2, ADGRE3, UXT, SETDB1, DYNC2LI1, PCIF1, RNF130, H4C4, PRDM5, DTL, RPS20, ECH1, RAB28, OGFOD3, KRT35,
NTSR1, VIPR2, NUP160, ROBO4, NCAPG, MPG, GTSE1, SCN5A, DMC1, G6PD, MICU1, OCLM, GIPR, KIF15, DSCC1, NSMCE4A, EXO1, NAA80, BIRC5, PDHA2, DYRK1B, KIF18B, HIF1A, NELFE, RPS15,
TRAIP, RPS6, PPIAL4A, FAM76A, BRCA1, CDT1, NCAPH, CATSPERG, UBE2L6, FSHR, RPL9, MC3R, NAGLU, DLX6, ERBB3, H1-3, OR2B6, ESD, FAM86C1P, PRIM1, CENPO, LOC100131825, ATG10, POLM, TULP2,
H2AX, STIL, MRPL22, COL19A1, TOP2A, CDC6, IKZF2, CENPI, CNTRL, AMBP, KIF20B, NUDT21, CDC7, ACVR1B, NR2F6, FASN, DERA, STRN3, BICDL1, SLC25A10, FGF12, HEMK2, SLC68A1, FANCA, PTPRJ,
SMC4, DEFB126, PPP2R5A, ECT2, LILRA6, MKI67, FFAR2, NLE1, SLC7A2, VEGFB, MUTYH, STEAP4, PDE11A, LOC100128640, SDHB, RPS12, C1orf159, PART1, BTBD2, FBXO24, PIGC, NEMP1, RSL24D1, TIA1, NOCT,
RPL7A, LOC100287483, ELOVL6, ORC5, CEP72, RPS3A, PRCP, VN1R1, PCNA, GPX4, POLE, CHAT, RNASEH2A, BMP3, HTR6, FAM204A, MELK, NLRP1, PRAMEF12, FIRRM, LILRA2, ORC3, DONSON, AMPD3, GRIA4
